# Nafamostat (mesylate)_SW 1088

Organism: Homo sapiens
Source: Harmonizome dataset Tahoe Therapeutics Tahoe 100M Perturbation Atlas
Set type: drug perturbation
Association: gene-drug perturbation associations by differential expression of gene following drug perturbation
Measurement: gene expression by RNA-seq

Nafamostat (mesylate) perturbation in SW 1088 cell line (Tahoe Therapeutics)

Increased expression (100):
HSP90B1, P4HB, B2M, CALR, HSP90AA1, MYH9, BASP1, PDIA4, PRELID2, SRRM2, GOLGA4, ZC3HAV1, EGR1, FTH1, RPL12, ZBTB20, JMJD1C, GBE1, MCL1, PLOD2, HLA-A, MT2A, FTL, TOP2A, PDE10A,
RAD51B, EIF1, PABPC1, MORF4L2, CRIM1, RBM39, ACTR2, PARP14, DYNC2I1, NALF1, PRRC2C, RPS12, TMF1, HIVEP2, TNKS2, RPL4, ASCC3, GRB10, RSRC2, SUCLG2, SMYD3, CANX, ARB2A, ERC2, POM121C,
NAP1L1, EIF4G3, SBF2, VPS13B, USP8, KMT2A, ADM, MIER1, ABL2, TTC3, MAGT1, FNDC3B, TBC1D15, PSMD14, TRPM7, LMAN1, HELZ, RSAD2, GGNBP2, RNF216, ZFAND3, FAM13B, RPL28, FXR1, DNAJC3,
MYO6, PTPN12, SLC41A2, NGLY1, NBAS, HERPUD1, SMARCC1, MAP2K1, MXI1, SUPT5H, GRK3, ARPC2, TPM2, RACK1, DHX40, CUL4B, POM121, CHIC2, FNIP1, RECQL, ARHGAP35, STK10, RAI1, VEGFA, EGLN1

Decreased expression (100):
- COL6A3 (collagen type VI alpha 3 chain)
- GAPDH (glyceraldehyde-3-phosphate dehydrogenase)
- IGFBP3 (insulin like growth factor binding protein 3)
- TGFBI (transforming growth factor beta induced)
- NDRG1 (N-myc downstream regulated 1)
- TRIO (trio Rho guanine nucleotide exchange factor)
- AHNAK (AHNAK nucleoprotein)
- ANXA2 (annexin A2)
- COL6A2 (collagen type VI alpha 2 chain)
- RICTOR (RPTOR independent companion of MTOR complex 2)
- GLIS3 (GLIS family zinc finger 3)
- LOXL2 (lysyl oxidase like 2)
- CAV1 (caveolin 1)
- HMGA2 (high mobility group AT-hook 2)
- HYCC1 (hyccin PI4KA lipid kinase complex subunit 1)
- RAB1A (RAB1A, member RAS oncogene family)
- PRSS23 (serine protease 23)
- IQGAP1 (IQ motif containing GTPase activating protein 1)
- HNRNPA2B1 (heterogeneous nuclear ribonucleoprotein A2/B1)
- PPP6R3 (protein phosphatase 6 regulatory subunit 3)
- SRPK2 (SRSF protein kinase 2)
- WTAP (WT1 associated protein)
- ELL2 (elongation factor for RNA polymerase II 2)
- RTN4 (reticulon 4)
- CADM1 (cell adhesion molecule 1)
- PHLDA1 (pleckstrin homology like domain family A member 1)
- MEF2A (myocyte enhancer factor 2A)
- AOPEP (aminopeptidase O (putative))
- MT1X (metallothionein 1X)
- ITGA3 (integrin subunit alpha 3)
- RNF24 (ring finger protein 24)
- SLC2A1 (solute carrier family 2 member 1)
- SPARC (secreted protein acidic and cysteine rich)
- SMAD3 (SMAD family member 3)
- PGK1 (phosphoglycerate kinase 1)
- TIMP3 (TIMP metallopeptidase inhibitor 3)
- UBE2H (ubiquitin conjugating enzyme E2 H)
- CDH13 (cadherin 13)
- SEMA3A (semaphorin 3A)
- DSCAM (DS cell adhesion molecule)
- FKBP10 (FKBP prolyl isomerase 10)
- LOX (lysyl oxidase)
- MAP1B (microtubule associated protein 1B)
- MAPK8 (mitogen-activated protein kinase 8)
- ERRFI1 (ERBB receptor feedback inhibitor 1)
- ANKIB1 (ankyrin repeat and IBR domain containing 1)
- GPCPD1 (glycerophosphocholine phosphodiesterase 1)
- GNB1 (G protein subunit beta 1)
- COL6A1 (collagen type VI alpha 1 chain)
- TMSB10 (thymosin beta 10)
- ERO1A (endoplasmic reticulum oxidoreductase 1 alpha)
- CUL3 (cullin 3)
- AKAP12 (A-kinase anchoring protein 12)
- CLTC (clathrin heavy chain)
- SEMA5A (semaphorin 5A)
- PTK2 (protein tyrosine kinase 2)
- PXMP2 (peroxisomal membrane protein 2)
- CAMK2D (calcium/calmodulin dependent protein kinase II delta)
- RAB10 (RAB10, member RAS oncogene family)
- OGA (O-GlcNAcase)
- NRP1 (neuropilin 1)
- ZNF644 (zinc finger protein 644)
- USP34 (ubiquitin specific peptidase 34)
- ACTR3 (actin related protein 3)
- ERBIN (erbb2 interacting protein)
- TNNC1 (troponin C1, slow skeletal and cardiac type)
- APLP2 (amyloid beta precursor like protein 2)
- TAGLN2 (transgelin 2)
- ZNF292 (zinc finger protein 292)
- ELF2 (E74 like ETS transcription factor 2)
- OSMR (oncostatin M receptor)
- AHR (aryl hydrocarbon receptor)
- NRXN3 (neurexin 3)
- MKLN1 (muskelin 1)
- MAP4K5 (mitogen-activated protein kinase kinase kinase kinase 5)
- CDK6 (cyclin dependent kinase 6)
- EPAS1 (endothelial PAS domain protein 1)
- ZEB2 (zinc finger E-box binding homeobox 2)
- FSCN1 (fascin actin-bundling protein 1)
- YWHAE (tyrosine 3-monooxygenase/tryptophan 5-monooxygenase activation protein epsilon)
- ANKRD12 (ankyrin repeat domain 12)
- H3-3B (H3.3 histone B)
- CALD1 (caldesmon 1)
- ACTN4 (actinin alpha 4)
- COL5A1 (collagen type V alpha 1 chain)
- COL7A1 (collagen type VII alpha 1 chain)
- APP (amyloid beta precursor protein)
- RASAL2 (RAS protein activator like 2)
- KHDRBS1 (KH RNA binding domain containing, signal transduction associated 1)
- ANKRD28 (ankyrin repeat domain 28)
- HAPSTR1 (HUWE1 associated protein modifying stress responses)
- KCTD9 (potassium channel tetramerization domain containing 9)
- ANTXR2 (ANTXR cell adhesion molecule 2)
- VCL (vinculin)
- TANC2 (tetratricopeptide repeat, ankyrin repeat and coiled-coil containing 2)
- SUCO (SUN domain containing ossification factor)
- UBE2V1 (ubiquitin conjugating enzyme E2 V1)
- NKTR (natural killer cell triggering receptor)
- SFTPA2 (surfactant protein A2)
- PPFIBP1 (PPFIB scaffold protein 1)
